Fgfr1 drugactivation mouse GSE32316 sample 1928
Mus musculus, Enrichr library Gene Perturbations from GEO

Study: GSE32316
Set type: genes differentially expressed after knockdown, knockout, mutation or overexpression of the named gene
Resource: http://www.ncbi.nlm.nih.gov/geo/

Up-regulated or higher (275):
4933405E24Rik, 9630013D21Rik, A830018L16Rik, A930018M24Rik, Abca8a, Abca9, Abcd2, Acot11, Acox2, Acvr1c, Adam12, Adam23, Adamts12, Adgre1, Adgre4, Adhfe1, Afg1l, AI607873, Aif1, Akap12, Aldh4a1, Amacr, Ankrd23, Apoc1, Apoc2,
Apod, Arhgef37, Armcx1, Armcx2, Arxes1, Asb15, Asb2, Aspg, Atpaf2, AU015263, Aurkb, Avpr1b, B230114P17Rik, B3glct, Basp1, Bbln, BC028528, BC034902, Bcat2, Bgn, Bhlhe40, Birc5, Bkgd, Bmper, C3,
Ca14, Ca3, Ccdc122, Ccl11, Ccl27al, Ccnb2, Ccr2, Ccr5, Cd1d1, Cd209d, Cd48, Cd52, Cd5l, Cd74, Cela1, Ces1f, Ces2g, Cfd, Cfh, Cfp, Chac1, Ciart, Cks1b, Cks2, Clec10a,
Clec4a2, Clec4a3, Clec4b1, Clec7a, Cnmd, Coasy, Col15a1, Col3a1, Col5a1, Col5a2, Col6a1, Col6a2, Col6a3, Colec12, Cp, Cpa3, Cpn2, Cpxm1, Cryz, Csf1r, Cth, Ctsc, Cxcl14, Cybb, D17H6S56E-5,
Dbp, Dbt, Ddt, Decr1, Dhdh, Dpy19l1, Dusp1, Dusp4, Dusp6, E330020D12Rik, Ear12, Ebi3, Echdc1, Ect2, Efemp1, Elovl3, Elovl6, Emb, Etfrf1, F13a1, F630007L15Rik, Fam111a, Fap, Fbxo32, Fcer1g,
Fcgr4, Fcrl2, Ffar2, Ffar4, Fgd4, Fkbp10, Fuom, Gadd45a, Gatm, Gbp10, Gcsh, Gdf15, Gm11149, Gm11266, GM19491, Gpr65, Gpt2, Gsta4, Gstz1, H2-Aa, H2-Ab1, H2-Eb1, H2ac23, Hacd4, Hacl1,
Hapln4, Hdac1, Hibch, Higd1a, Hunk, Ier3, Ifi204, Ifi209, Ifi211, Ifit3, Igsf21, Insig1, Irag2, Islr, Kif20a, Klf15, Kng1, Lama2, Lcn2, Letmd1, Lipt1, LOC100038947, LOC102631981, Lst1, Lum,
Ly86, Lyz2, Mccc1, Mcee, Meox1, Mfsd2a, Mgl2, Mgp, Mki67, Mndal, Mpdu1, Mpeg1, Mrc1, Mrps6, Ms4a4c, Ms4a4d, Ms4a6b, Ms4a7, Mtx3, Mxra8, Myh7, N4bp2l1, Naa38, Naalad2, Nabp1,
Negr1, Net1, Nid2, Nnmt, Ear2, Nuf2, Orm3, P2ry6, Pafah2, Pank3, Pbk, Pclaf, Pdcd4, Pde7b, Pdgfra, Pdhb, Phyhd1, Pla1a, Pla2g2e, Pld4, Pld6, Pnldc1, Rbp7, Pon1, Ppargc1a,
Ppic, Ppm1m, Ppp1r3c, Ptgir, Rarres2, Rasd1, Rasl2-9, Rbm45, Reep6, Retn, Rnpep, Rpl39l, Rrm2, S100b, Scara3, Scd2, Sec16b, Sema4a, Sema4b, Sgk2, Spp1, Slamf7, Slc25a10, Slc25a34, Slc40a1,
Slc7a10, Smoc1, Smoc2, Spaca1, Spidr, Spmip11, Spry4, Stab1, Stmn1, Tfr2, Tinag, Tmigd1, Tnfaip8l2, Lcp1, Trib3, Trim63, Tslp, Tst, Tyrobp, Ube2c, Unc93b1, Wfdc21, Xlr3b, Xlr4c, Zfp931

Down-regulated or lower (325):
Eno3, Tatdn2, Adora1, Ampd3, Endod1, Snhg11, Proser2, Sncg, B930093H17Rik, LOC100505208, LOC100505173, Afg2b, Me3, Pcolce2, Slc22a4, Mt2, Plcb4, Itga7, Msrb3, Pakap, Ctla2a, Tmcc3, C330006P03Rik, Lep, Rhou,
Ybx2, Pla2g12a, Gdf5, 2310015D24Rik, Tnnt3, Itgb1bp2, Gm8801, Hspb1, Rras2, Gadd45b, Pgap4, Myh2, Inmt, Pdp1, Rasl12, LOC100040601, Gramd4, Grap, Mfap4, Mturn, Ca4, Trp53inp1, Ahnak, Adamtsl4, Mpped2,
3110001I22RIK, Cdr2, Fgf1, 2310061G22Rik, Ing2, Phtf2, Cnn1, Ccdc3, Nudt4, Chst15, Rab42, Nap1l1, 9430098F02Rik, Rgs2, P2ry2, 2610027H17Rik, Thbs2, Zfp626, Abcb6, Cpeb1, Cyp2d22, Gmpr, C1qtnf3, Strip2, Crip2,
Ubxn2a, Wnt11, Rai2, Hsph1, Tnnc2, Cd164l2, Hspa2, Hspb7, 5830408B19Rik, H2-M9, Vat1l, Hpx, Rnf125, Mylk4, Zfp827, 6030422H21Rik, Plvap, Id3, St3gal2, Fst, Aldh1a7, Ugp2, Rap1gap2, Gamt, Klhl30,
Hilpda, Pdlim5, Cdh2, Smtnl2, Parva, Synpo, Csrp3, Lmcd1, Thbs3, Tusc3, Cd24a, Nr3c2, Gucy1a1, Cry1, Gpx3, 6430571L13Rik, Angptl4, Smarcd3, Coq8a, 6330403L08Rik, Alas2, Sspn, 2810001G20Rik, Ccnd1, Klkb1,
Pxdc1, Lgalsl, Hspa1b, LOC100504423, Sfrp2, 5830436I19RIK, Nexn, Mfap5, Usp2, Ttc7b, Nox4, Galnt15, Smpx, Tek, Zic1, Adgrg2, Kcna2, Mcam, Pdgfa, Coxfa4l3, Myom2, Procr, Map3k8, Klhl41, Pkn1,
Lmo4, Ntrk3, Ucp3, Slc6a8, Zfp637, Bbof1, Snta1, Mt3, Slc48a1, Retreg1, 4833438C02Rik, Cirbp, Myl9, Heyl, Xirp1, Fads3, Snhg4, Lamc3, AA407107, 2310030G06Rik, Dst, Ccn1, Hprt1, A330068G13Rik, Myo5c,
Gm10336, Acta2, Ctdsp2, Dancr, Ntn4, Cpne9, Eya2, Rbm38, Ccdc80, Gm6658, Cfap36, Bpgm, Bmp2, Cyb561, Ivns1abp, Synpo2, Cdh13, P2rx5, Adra1a, Eeig1, Cds2, Igfbp4, Ckmt2, Hipk3, Plxna1,
Selenbp1, Scarb1, Cldn5, Anxa6, Gucy1b1, Prr32, Arrb1, Csrp2, Eif1b, Slc1a1, Srpx2, Aatk, 9530006C21Rik, Fam20c, Fhl1, Klhdc7a, D18ERTD232E, Rab6b, 1200016E24RIK, Prss23, Myot, Nedd9, Cryab, Cyp4b1, Rasip1,
Ankrd2, Uqcc5, Pecam1, Mn1, Tinagl1, Nrbf2, Jun, Nfe2l2, Ablim3, Mmp11, Sptbn1, Lmo1, Apobec2, Pkia, Abcb1a, Maoa, Abcg2, Ppp1r14a, Zdhhc2, Col12a1, Desi1, Pik3r1, Fbxo45, Klhl29, Htra3,
Cyp26b1, Mtcl2, Tnfrsf12a, Cavin3, Axin2, Ptk2b, Tppp3, Cfap300, Plaur, Vasn, Tagln, Cilp, Plce1, Dpt, Slc6a13, Ankrd39, Tie1, Csrp1, Dnaja4, Penk, Gsta3, Mlf1, A530053G22Rik, Ldb3, Phlda1,
Phldb1, Rnd2, Arhgdig, Fam124a, Trim67, Pik3r3, Dmrt2, Eln, Igfbp6, Fbxo31, Nfil3, Snca, Ldb2, Pnpla3, Rnf182, Lox, Rpa2, Nfic, Ehd3, Pgam2, Gm14434, Mylpf, Hspb6, Serpine2, Cd274,
Hpdl, Lncpint, Dynlt2a3, Fdft1, Nat8l, A630072M18Rik, Myom3, Id4, Lamb2, Chp1, Casp12, Klhl25, Aldh1a1, 2810013P06Rik, Acsl4, Bmp6, Kifc3, Kcnc2, Smad6, Gm3579, Igfbp3, Prg4, C230035I16Rik, Ccdc62, Smtnl1
